# 9hr papaverine

Organism: Rattus norvegicus
Source: Enrichr library TG GATES 2020
Set type: genes differentially expressed in rat or human cells and tissues after a compound
Resource: https://toxico.nibiohn.go.jp/english/

Genes (216):
Acer2 Acp3 Acyp2 Adipor2 Adrm1 Afg2a Aimp2 Akap8l Alas1 Apln Por Arhgap42 Arhgef19 Arl4a Atg10 Atl2 Atrnl1 Avpr1a BCL2A1A Bmf Carhsp1 Casp2 Cav2 Ccdc86 Cdk14
Cdkn1a Cers6 Cgn Cldn10 Cldn25 Cmc1 Cndp1 Cndp2 Col12a1 Col5a1 Coq10b Coq8a Cotl1 Cpap Crybg2 Ctdspl Cth Cxcl9 Cyfip2 Cyp26a1 Cyp3a23-3a1 Cyp3a9 Cyp8b1 Daam1 Dennd2a
Dhcr7 Dimt1 Dixdc1 Dnaaf9 Dnajb9 Dnajc12 Dnajc18 Dynlt3 Eef1e1 Eeig2 Eml4 Eppk1 Fam13a Filip1l Fitm2 Gadd45b Gar1 GM14744 Gpam Gpatch4 Gpr146 Grhl3 Gsap Gtpbp4 Hamp
Heatr3 Helz2 Hes1 Hnrnpu Hyls1 Id4 Igf2bp3 Igtp Inhbc Irf1 Irf2bp2 Irf6 Irf9 Itga1 Itga6 Kank2 Klhl25 Klrg1 Kng2 Krt10 Krt79 Larp4b Lasp1 Ldaf1 Litaf
LOC100910237 LOC100910424 LOC100912093 LOC102549726 LOC102554026 Lrp5 Lrrc4c Lysmd2 Maff Mbp Mcm4 Mcm5 Mdm2 Mmgt1 Mnd1 Mpg Mphosph10 Mrm3 Mx1 Mylk Myo6 N4bp2l1 Nceh1 Ndufaf4 Nfat5
Nlrc5 Npas2 Nr0b2 Nsun4 Nt5e Ntng1 Nup98 Oaf Osbpl11 Pcdh18 Pcdh20 Pde4b Pdp2 Pdzrn3 Phospho1 Plin2 Pmm1 Pnkd Pnn Polr1b Ppan Ppp1r15b Prr12 Psmc6 Psmd12
Psmd14 Ptpn21 Rab38 Rapgef4 Rarb Rbl1 Rell1 Retreg1 Rgs5 Rims2 Rnf144b Rnf152 Rnf213 Rtp3 Rusc2 S1pr1 Serpinb9 Sez6 Slc13a2 Slc16a12 Slc22a5 Slc25a32 Slc30a7 Slc34a2 Slc41a2
Slc43a1 Slc44a4 Slc7a1 Slfn3 Sltm Spata13 Spring1 Sptssa Ssx2ip Stbd1 Stx17 Stx2 Svil Sync Tcea3 Tcf21 Tcf7l2 Tead1 Thoc5 Tmcc3 Tnfaip8l1 Tnfrsf11b Tom1l2 Tor3a Trib3
Tsc22d1 Tsku Ugt2b1 Usp2 Vav2 Wfdc1 Xiap Xk Yars2 Zfand2a Zfp354a Zfp846 Zmynd8 Znrf2 Zpr1 Zwint
